Organism: Homo sapiens
Source: Harmonizome dataset Tahoe Therapeutics Tahoe 100M Perturbation Atlas
Set type: drug perturbation
Association: gene-drug perturbation associations by differential expression of gene following drug perturbation
Measurement: gene expression by RNA-seq

Increased expression (100):
ERRFI1, RAI1, GBE1, PABPC1, MACF1, GPRC5A, CAPRIN2, DLG1, MYH9, ESYT2, FNIP1, UAP1, SLC38A2, YEATS2, RABGEF1, SPAG9, AGAP1, PTMA, JMJD1C, KCNMA1, GCNT2, HSPA9, NPM1, TRIP12, DYNC1H1,
IBTK, OGA, EEF1A1, SBF2, NFAT5, ANKRD12, CDK19, IGF2BP3, USP34, MYOF, PIAS2, GOLGA4, ADAM17, TMEM41B, MSN, DST, MINDY2, EZR, CSNK1A1, P4HA1, LRRFIP1, AKAP9, ANKRD36, TMSB4X, SRSF11,
VMP1, ITGB1, LOXL2, KMT2C, CANX, DOCK11, ARHGAP5, ANKRD11, RERE, TXNRD1, GPAT3, MCL1, NAV2, TXNIP, HERC4, SLC4A7, SETD5, RASSF8, XPO1, FLNB, CLTC, ATP2B4, PHC3, TRIO, DNAJC5,
UACA, TSC22D1, RTN4, BNIP3L, MLLT10, FMNL2, HDAC9, PYGL, ERC1, APP, BIRC6, ZMYND8, EIF1, FNBP4, PRKRIP1, CD109, TAF15, CSMD3, WDR26, TTC3, IQGAP1, CBFA2T2, ITPR3, UPP1, PAFAH1B1

Decreased expression (100):
- GAPDH (glyceraldehyde-3-phosphate dehydrogenase)
- TMSB10 (thymosin beta 10)
- MT2A (metallothionein 2A)
- TP63 (tumor protein p63)
- HSPA5 (heat shock protein family A (Hsp70) member 5)
- HSP90AA1 (heat shock protein 90 alpha family class A member 1)
- LOC112694756 (uncharaterized LOC112694756)
- FTL (ferritin light chain)
- RIGI (RNA sensor RIG-I)
- RPL12 (ribosomal protein L12)
- PSD3 (pleckstrin and Sec7 domain containing 3)
- STAT1 (signal transducer and activator of transcription 1)
- DDX60L (DExD/H-box 60 like)
- SERPINE1 (serpin family E member 1)
- CADM2 (cell adhesion molecule 2)
- POTEF (POTE ankyrin domain family member F)
- WARS1 (tryptophanyl-tRNA synthetase 1)
- PARP14 (poly(ADP-ribose) polymerase family member 14)
- DPYD (dihydropyrimidine dehydrogenase)
- SEMA3A (semaphorin 3A)
- PLSCR1 (phospholipid scramblase 1)
- HLA-B (major histocompatibility complex, class I, B)
- CD44 (CD44 molecule (IN blood group))
- SP100 (SP100 nuclear body protein)
- IFIH1 (interferon induced with helicase C domain 1)
- RPL23 (ribosomal protein L23)
- FTH1 (ferritin heavy chain 1)
- ENO1 (enolase 1)
- HMGB1 (high mobility group box 1)
- SEMA3C (semaphorin 3C)
- IFIT2 (interferon induced protein with tetratricopeptide repeats 2)
- RPL38 (ribosomal protein L38)
- YBX3 (Y-box binding protein 3)
- RPL36 (ribosomal protein L36)
- CFAP299 (cilia and flagella associated protein 299)
- RPL8 (ribosomal protein L8)
- YBX1 (Y-box binding protein 1)
- RPS19 (ribosomal protein S19)
- TFRC (transferrin receptor)
- RUNX1 (RUNX family transcription factor 1)
- NPAS2 (neuronal PAS domain protein 2)
- RPS6 (ribosomal protein S6)
- OAS3 (2'-5'-oligoadenylate synthetase 3)
- RPLP1 (ribosomal protein lateral stalk subunit P1)
- RPS4X (ribosomal protein S4 X-linked)
- BICD1 (BICD cargo adaptor 1)
- PMP22 (peripheral myelin protein 22)
- OSMR (oncostatin M receptor)
- RPS8 (ribosomal protein S8)
- RPL35A (ribosomal protein L35a)
- DNAH14 (dynein axonemal heavy chain 14)
- LOC102724023 (glutamine amidotransferase class 1 domain containing 3B)
- EGR1 (early growth response 1)
- IFITM1 (interferon induced transmembrane protein 1)
- CDK6 (cyclin dependent kinase 6)
- SERPINB9 (serpin family B member 9)
- PNPT1 (polyribonucleotide nucleotidyltransferase 1)
- HELZ2 (helicase with zinc finger 2)
- RPS3 (ribosomal protein S3)
- NAMPT (nicotinamide phosphoribosyltransferase)
- EIF2AK2 (eukaryotic translation initiation factor 2 alpha kinase 2)
- RGS4 (regulator of G protein signaling 4)
- RPL4 (ribosomal protein L4)
- EIF4A1 (eukaryotic translation initiation factor 4A1)
- FOSB (FosB proto-oncogene, AP-1 transcription factor subunit)
- TUBB (tubulin beta class I)
- ARL6IP1 (ARL6 interacting reticulophagy regulator 1)
- UBB (ubiquitin B)
- RPL31 (ribosomal protein L31)
- SDC4 (syndecan 4)
- CUBN (cubilin)
- BSG (basigin (Ok blood group))
- RPL19 (ribosomal protein L19)
- MT1X (metallothionein 1X)
- OAS2 (2'-5'-oligoadenylate synthetase 2)
- CFLAR (CASP8 and FADD like apoptosis regulator)
- PKM (pyruvate kinase M1/2)
- SERPINA3 (serpin family A member 3)
- ZBTB38 (zinc finger and BTB domain containing 38)
- ZC3HAV1 (zinc finger CCCH-type containing, antiviral 1)
- ZDHHC14 (zDHHC palmitoyltransferase 14)
- RPLP0 (ribosomal protein lateral stalk subunit P0)
- RPL35 (ribosomal protein L35)
- RSAD2 (radical S-adenosyl methionine domain containing 2)
- RPS17 (ribosomal protein S17)
- DNAJA1 (DnaJ heat shock protein family (Hsp40) member A1)
- SRGN (serglycin)
- HNRNPA2B1 (heterogeneous nuclear ribonucleoprotein A2/B1)
- IFITM3 (interferon induced transmembrane protein 3)
- RPS5 (ribosomal protein S5)
- RPS23 (ribosomal protein S23)
- IFRD1 (interferon related developmental regulator 1)
- ADAR (adenosine deaminase RNA specific)
- PLEKHA4 (pleckstrin homology domain containing A4)
- GCLM (glutamate-cysteine ligase modifier subunit)
- IFIT3 (interferon induced protein with tetratricopeptide repeats 3)
- AGPAT3 (1-acylglycerol-3-phosphate O-acyltransferase 3)
- S100A9 (S100 calcium binding protein A9)
- TGM2 (transglutaminase 2)
- RPS2 (ribosomal protein S2)

Set: Atazanavir (sulfate)_MIA PaCa-2
Atazanavir (sulfate) perturbation in MIA PaCa-2 cell line (Tahoe Therapeutics)
